Doxofylline-483 mg/kg in Water-Rat-Heart-3d
Rattus norvegicus, Enrichr library DrugMatrix

Set type: genes differentially expressed in rat or human cells and tissues after a compound
Resource: https://ntp.niehs.nih.gov/drugmatrix/

Up-regulated or higher (290):
Abra, Acaa2, Acadm, Acta1, Actn2, Adamts9, Adora3, Adprhl1, Afg3l2, Agrn, Aifm1, Ak3, Akap12, Akr1b1, Alas1, Alas2, Alkbh3, Alox15, Ankrd10, Ankrd13c, Anxa1, Ap1s2, Ap2m1, Apoc1, Apoe,
Arap1, Arl2bp, Asxl1, Atp1b1, Atp2b1, Atp5f1d, Atp6v1f, Bhlhe41, Bnip2, Bola1, Bpgm, Btbd1, Btbd10, Bzw2, Capn15, Cav1, Cblb, Ccdc141, Ccdc80, Ccng1, Cd48, Cd74, Cdk1, Cdv3l1, Cebpd,
Cert1, Cfl1, Chchd3, Cidea, Cnn3, Cnot10, Cog2, Col4a1, Cops4, Coq3, Cpt2, Cs, Cstb, Ctbp1, Ctla2a, Ctsf, Cyb5b, Cycs, Cyp4b1, Dab2ip, Dcn, Dennd5a, Depp1, Diaph1, Dlat,
Dsp, Dusp11, Dyrk2, Eef2, Eif4ebp1, Enc1, Fabp1, Fahd2a, Fam111a, Fam76a, Fat1, Fbxw11, Fgf9, Fgl2, Fkbp1a, Gadd45a, Gask1b, Gc, Gclm, Gda, Gdi2, Ghdc, Glod5, Golga7, Gpc1,
Gpihbp1, Grpel1, Gsta2, Gstp1, H1f0, Hadh, Hand1, Herpud1, Hfe, HIAT1, Hipk1, Hmga2, Hmgn1, Hnrnpm, Hp, Hprt1, Hrc, Hrg, Hspb7, Hspe1, Iars1, Id1, Ifngr1, Igfbp5, Inhbe,
Ipo7, Itpa, Ivns1abp, Kat2b, Kdelr1, Kdelr2, Kgd4, Khdc4, Klc1, Klf9, Lamb2, Lamp1, Lamtor2, Laptm4b, Ldb3, Ldha, Ldhal1, Lmcd1, LOC100125365, LOC120101643, Ltbp4, Lum, Lyve1, Marchf6, Mdh1,
Mdh2, Med1, Mfap5, Mfn2, Mgp, Mmp2, Mpc1, Mtus1, Mxd4, Myadm, Myh9, Ndrg4, Ndufa5, Nedd8, Nek9, Nfib, Nlgn2, Nme2, Nrep, Obscn, Osbpl9, Pabir1, Pan3, Pccb, Pcolce,
Pde4dip, Pdk4, Pdlim1, Pdlim4, Pecam1, Pecr, Penk, Per1, Perp, Pfkm, Phb2, Pi4ka, Plcg1, Pmp22, Pnpla2, Pnrc2, Poglut3, Polr2f, Popdc2, Postn, Ppfibp1, Ppp1cb, Ppp2ca, Psma4, Psmd2,
Psme2, Ptcd3, Rack1, Raly, Ramp2, Rapgef5, Rbbp7, Rbis, Rcan2, Resf1, RGD1563521, Rnasek, Rnf10, Rpl10, Rpl10a, Rpl12, Rpl23, Rps11, Rps19, Rps6, Rpsa, Rtn1, S100a9, Scn1b, Scn4a,
Scn7a, Sdcbp, Sdf4, Selenof, Selenop, Serbp1, Serpina3c, Sesn1, Sf3b3, Slain2, Slc4a1ap, Slc7a6, Snrpel1, Sod2, Sorbs1, Sorbs2, Sparc, Sparcl1, Srsf11, Stard7, Stt3b, Sub1, Sult1e1, Tacr1, Tagln2,
Tarbp2, Tfam, Tfrc, Tie1, Timm13, Timm23, Timp4, Tmed2, Tmed9, Tmem212, Tmem252, Tnnt2, Tnrc6a, Tns1, Tob2, Tpm4, Trak1, Trappc10, Trappc13, Trim35, Trim63, Tspan12, Tspan3, Txn1, Uba2,
Ube2j2, Ubr5, Ucp2, Uqcrc2, Urod, Vdac2, Vegfa, Vim, Vps51, Wbp1l, Wbp2, Wipf3, Xirp1, Xpo1, Ywhah

Down-regulated or lower (310):
Abtb2, Acad8, Acadl, Acads, Acadvl, Acat1, Acta2, Adamtsl4, Agl, Auh, Akr1a1, Amfr, Anapc11, Anapc2, Ankfy1, Ankrd9, Apln, Arid2, Asic3, Atp5f1a, Atp5f1c, Atp5mc1, Atp5mc2, Atp5mc3, Atp5po,
Atp6v0b, Atp6v1c1, Bach1, Bag6, Bmal1, Brd2, Bri3, Bsg, Btg2, C20h6orf136, Ca14, Card19, Cav3, Cavin1, Cavin2, Ccnd2, Cdkn2c, Chpt1, Churc1, Ciapin1, Cisd1, Ckm, Clpp, Clpx, Coa5,
Cops9, Copz1, Cox17, Cox5a, Cox6a2, Cox7a2l, Cox7b, Cox8b, Cpd, Crat, Cryab, Cxxc5, Ddi2, Ddx6, Dhrs7c, Dmac1, Dnajb6, Dram2, Dus1l, Dynlt3, Echs1, Eci3, Eef1b2, Eef1g, Eif2s2,
Eif3g, Ephx2, Esd, Etfb, Ets2, Fabp4, Fam120a, Fam162a, Fech, Fh, Fhl2, Fitm2, Fos, Fth1, G0s2, Gabarap, Gadd45gip1, Galnt2, Gatad2b, Gbe1, Gfm1, Gja1, Gnb1, Gpx3, Guk1,
Hbs1l, Hcfc1r1, Hhatl, Higd2a, Hmgb1, Hopx, Hsbp1, Hsd17b10, Hspa5, Hspb6, Hspb8, Ibsp, Idh3g, Igfbp6, Immt, Iqsec2, Irf7, Isg20l1, Itga7, Itgb1bp2, Itm2c, Ivd, Kansl2, Kcna2, Kcnk3,
Kmt2b, Ldaf1, Lgals1, Lgals3bp, Lix1l, Lman1, Lmod2, LOC690109, Lsm14a, Lypla1, Macrod1, Mag, Man1c1, Manbal, Map2k5, Mavs, Mef2a, Mfge8, Micos10, Mims1, Mlip, Mmp14, Mrfap1, Mrpl15, Mrpl16,
Mrpl17, Mrpl28, Mrpl41, Mrpl45, Mrps14, Mrps16, Mrps24, Mrps28, Mrps35, Mrps7, Mrps9, Mtch2, Mybpc3, Myl3, Mylk3, Nap1l4, Napa, Ndufa10l1, Ndufa3, Ndufaf8, Ndufb11, Ndufb5, Ndufb7, Ndufs2, Ndufs6,
Ndufs7, Ndufv2, Nit1, Nnt, Nop10, Nrbp1, Ntmt1, Nudt3, Nudt4, Pacsin2, Pacsin3, Pdk1, Pfdn1, Pgam1, Pgap6, Pgk1, Phlda1, Phospho1, Pkdcc, Pkig, Pklr, Pkp2, Plec, Pln, Pmvk,
Polr2c, Ppa1, Ppp1ca, Ppp1r14c, Ppp2cb, Prdx2, Prpf6, Prph, Psmb3, Psmb4, Psmd3, Pth2r, Ptpa, Pts, Puf60, Pxmp2, Qki, Rab6a, Ran, Rangrf, Rasl10b, Rexo2, RGD1561181, Rhot1, Rnf114,
Rnpep, Rpl29, Rpl32, Rpl35a, Rpl39, Rpl6, Rps15, Rps17, Rps3a, Rps8, Rrad, Rraga, Rrp7a, Rtl8a, S100a1, S100b, Samm50, Schip1, Sdhb, Sdhd, Septin2, Septin4, Sert1, Sgcb, Sh3bgr,
Slc25a4, Slc38a2, Slc4a3, Slc6a18, Sln, Smad5, Smpd1, Sms, Snapin, Snrnp27, Snw1, Spink8, Srp68, Stmp1, Suclg1, Dst, Sumo3, Swi5, Tagln, Tcp11l2, Timm17a, Timm21, Tle5, Tmem126a, Tmem134,
Tmem147, Tmem204, Tmem50b, Tmod3, Tnni3, Tpm1, Tpt1, Trak2, Trap1, Trim72, Tsc22d1, Ttc13, Tubb4b, Txlnb, Txnip, Ube2f, Ube2g1, Ube2z, Ubqln1, Ufsp2, Ugp2, Unc5a, Uqcc2, Uqcrh, Uso1,
Vdac3, Vps29, Wdr83os, Wsb2, Ybx1, Ybx3, Ywhae, Ywhag, Zfp36l1, Zfp638
